Riluzole hydrochloride_H4
Homo sapiens, Harmonizome dataset Tahoe Therapeutics Tahoe 100M Perturbation Atlas

Riluzole hydrochloride perturbation in H4 cell line (Tahoe Therapeutics)

Set type: drug perturbation
Association: gene-drug perturbation associations by differential expression of gene following drug perturbation
Measurement: gene expression by RNA-seq

Increased expression (100):
COL6A3, LOC112694756, ZC3HAV1, LDHA, PLEC, TNIP1, MAP4K4, MYH9, FTL, ITGA3, HLA-B, MACF1, HNRNPA2B1, CALR, APP, MT2A, NIBAN2, AKAP12, PTPRD, DCBLD2, B2M, SEMA3A, NONO, ACTN1, ANKRD11,
SON, EEF2, SDC4, YWHAG, PLAUR, FLNA, SERPINE1, HSPA8, PRELID2, MPRIP, CPNE1, COL5A1, DST, CD59, HNRNPA1, CAP1, DBN1, YWHAE, MAP1B, SRRM2, WWTR1, IQGAP3, NUMA1, TUBB, NFE2L1,
RPL3, PRRC2A, SETBP1, EIF4H, MGAT5, SLC6A6, LRRTM4, KLF7, TXNRD1, MT1X, HNRNPU, SFTPA2, PRKAR1A, CEP250, BHLHE40, TMSB4X, SERBP1, RHBDF2, LGALS1, AOPEP, HYOU1, SUB1, ASPH, GALNT2, WLS,
DIDO1, AFF1, PDLIM5, PDIA4, XKR6, MSN, HNRNPH1, COL13A1, HLA-C, MLPH, CALM1, MYL12B, PTTG1IP, RPLP0, UACA, NAV2, SLC4A7, SF1, IL6ST, HNRNPA3, DHX15, CALCOCO2, NFKBIZ, PLOD2, CLIC4

Decreased expression (100):
GAPDH, FN1, CXCL8, VIM, P4HB, HSPA5, HSP90B1, LOX, GBE1, PDIA3, SEMA5A, P4HA1, RABGEF1, EGFR, GNAS, IGFBP5, IGF2BP3, CALD1, FNIP1, DTNA, GARS1, MMP12, GOLGB1, SEC24A, NAMPT,
GRB10, COPB1, GOLGA4, ERO1A, CLMP, HILPDA, KCNMA1, SBF2, SDK1, TPM4, LMAN1, ZCCHC7, CDK13, COPA, DHRSX, SCFD1, TNS3, RAB1A, SEC31A, USP34, NUCKS1, RTN4, COG5, SRP54, TAS2R14,
PTMA, LIMS1, NAP1L1, EDIL3, POTEF, NDRG1, CLINT1, ALCAM, SLC38A2, ZBTB20, HIP1, CNOT2, TGFBI, KDELR2, RBPJ, TTC3, SPARC, CD99, HSP90AA1, MINDY2, SUPT3H, SUCO, CHCHD2, FAM13A, PDE4D,
IGF2, PSMD14, UBA6, HELZ, PDXDC1, INHBA, NALF1, BBX, CUX1, RAB7A, LCORL, BIRC6, PIK3C2A, BRAF, AGAP1, ASTN2, TMEM263, RPS6, ANKIB1, SLC2A3, TMED3, ZNF638, ENO2, MAP4, NOTCH2
